Gene set: CRCGN008_HEPG2_24H:M07
Species: Homo sapiens
Database: Harmonizome dataset Carcinogenome Chemical Perturbation Carcinogenicity Signatures
Description: barium chloride dihydrate 40.4 um perturbation at 24 h in HEPG2 (Carcinogenome)
Set type: small molecule perturbation
Association: gene-small molecule perturbation associations by differential expression of gene following small molecule perturbation
Measurement: gene expression by L1000 assay

Increased expression (26):
GPER1, P4HTM, JADE2, NUDT9, MLLT11, ABCC5, LOC122526780, HLA-DRA, APBB2, NOTCH1, EGF, CEBPZ, DYRK3, MAP7, HEBP1, ANO1, WDTC1, XPO1, BPHL, PCDHB11, GATA2, NPHS2, RAMP1, MRPL19, STXBP2,
PTH1R

Decreased expression (22):
ST6GALNAC2, DNAJA3, EIF4EBP1, CCNB2, CTSD, RALA, HMGCS1, PAM16, SUPV3L1, NRIP1, KCNJ12, OXA1L, SREK1IP1, DDX3Y, TNIK, DHCR24, EXT1, ABL1, SPINK5, H1-10, NXF3, RBFOX1
